Gene list: Amiloride-22 mg/kg in CMC-Rat-Heart-1d
Species: Rattus norvegicus
Database: Enrichr library DrugMatrix
Set type: genes differentially expressed in rat or human cells and tissues after a compound
Resource: https://ntp.niehs.nih.gov/drugmatrix/

Up-regulated or higher (240):
Acaa2 Acacb Acadl Acadm Acadvl Acat1 Acox1 Actn2 Adgre5 Adora3 Afg3l2 Agl Agrn Akap17a Akr1b1 Akt2 Alas1 Aldh6a1 Alpk3 Ankmy2 Ankrd10 Anp32e Arl8b Asxl1 Atp1b1
Atp2b1 Atp5f1a Banf1 Brox Btbd1 C13h1orf115 C1h19orf12 Canx Capn15 Ccdc141 Ccdc47 Ccnt2 Cd74 Cdc5l Cdkn1a Chst10 Clic5 Coa5 Coq10a Cox10 Cox6a2 Cpd Cpeb4 Cpt1b Cs
Cul3 Cxxc5 Cycs Cyp26b1 Dab2ip Dapk1 Ddc Decr1 Dennd5a Dock9 Dram2 Dsp Dusp2 Efr3a Eln Emc10 Etfb Fam120a Fbxw11 Fhl1 Fitm2 Foxa3 Fundc1 Glod5 Glul
Gnb1 Golga4 Gpc1 Gspt1 Hadh Hand1 Hectd1 Herpud1 Hfe Hhatl Hip1 Hipk1 Hipk2 Hk1 Hmga2 Hrc Hrg Hspa5 Hspa8 Htra3 Inhbe Inpp5j Ints13 Isg20l1 Ivns1abp
Kcna2 Kgd4 Lamb2 Lamp1 Larp4b Ldb3 Ldhb Lix1l LOC120101643 LOC685548 Lsm14a Luc7l2 Lynx1 Man1c1 Marchf6 Mavs Mfn2 Mgp Micos10 Mllt6 Mmp2 Mmrn2 Mrfap1 Mrpl43 Mrps35
Mrps9 Msl1 Mxd4 Myadm Mybpc3 Myh11 Myh9 Mylk3 Mypn Ndufa5 Ndufb10 Ndufs6 Nek9 Nexn Ngdn Nisch Nlgn2 Notch2 Nptxr Pabir1 Pacsin2 Pan3 Pdia3 Pdk2 Pdk4
Pdlim3 Pecr Perp Plec Plxnb1 Pmpca Pnpla2 Pnrc1 Pole4 Popdc2 Ppfibp1 Ppp1cb Ppp1r3c Ppp1r9b Ppp2cb Ppp4r3a Prkar1a Prkar2a Prodh1 Prph Psmd12 Ptpn11 Pts Pyroxd2 Rbbp6
Rbbp7 Rbm39 Rere Retsat Rhot1 Rnf10 Rpl23 Rpl6 Rraga Rrp7a Rtl8a S100b Sars1 Scn4a Sdcbp Sdhb Sec31a Serbp1 Serf2 Shank3 Slc16a1 Slc35f5 Slc38a2 Smad5 Sorbs1
Src Srrm2 Srsf11 Srsf5 Suclg1 Swi5 Tacr1 Tardbp Tcea3 Tmem38a Tmem65 Tnni3 Tnni3k Tns1 Tpm1 Tpt1 Trak1 Trim2 Trim63 Tsen34 Tspan12 Tspan3 Ttn Tubb4b Ubr5
Ucp2 Uqcrc2 Usp14 Vegfa Vps51 Wbp11 Wbp2 Wipf3 Wnk1 Ywhah Zdhhc4 Zeb1 Zfand6 Zfp36l1 Zfp36l2

Down-regulated or lower (360):
Snrpb, Rock2, Xpo7, Napa, Commd9, Txn1, H1f0, Abra, Hspb7, Kmt2b, Timm17a, Eci3, Rpl10a, Aoc3, Col4a1, Hspb3, Tfrc, Dusp3, Mrpl17, Bsg, Rangrf, Gsta2, Tpm4, Rps8, Cyp51,
Esam, Phb2, Nfib, Rhoa, Mrpl45, Sdhd, Ndufv2, Klhl41, Pacc1, Penk, Ccn2, Depp1, Grpel1, Pfdn5, Ldhal1, Pdlim4, Shmt2, Ghdc, Dcn, Nsa2, Calm2, Atp6v1f, Adprhl1, Acsl1, Ccni,
Rps15, Pgap6, Ppa1, Cavin3, Apln, Acot13, Dstn, Fh, Selenow, Selenof, Hspb6, Ndufs7, Gstp1, C1h11orf58, Osbpl9, Rps11, Tmem50b, Ube2f, Tmem14c, Rps6, Cbx6, Itgb1bp2, Mrpl18, Echs1, RGD1565157,
Tprg1l, Cav1, Tmed7, Mdh2, Katnbl1, Cdc50a, Lamtor1, Dus1l, Smyd2, Smim7, Ptcd3, Tpd52l1, Iqsec2, Fhl2, Vdac3, Gask1b, Ndufa3, Ybx1, Igfbp5, Rack1, Atp6v1c1, Tppp3, Serpini2, Paqr6, Mrps24,
Tnfrsf12a, Gbe1, Rps20, RGD1561181, Hspb8, Chrac1, Nap1l4, Acyp1, Id3, Ntmt1, Trappc5, Bach1, Tmem223, Bckdhb, Gpx3, Npc2, Rps17, Ltap1, Ndufb5, Mpc1, Guk1, Cox17, Fam174a, Mrpl15, Prdx1,
G0s2, Bola3, Slc4a1ap, Rpl10, Eif2s2, Arl1, Arf4, Tuba1b, Ilk, Icam2, Acads, Dnajc15, Atp5f1c, Atp5po, Mrpl27, Bri3, Cfap20, Macrod1, Polr2f, Snn, Tmem82, Sparcl1, Acta1, Sec11c, Fkbp1a,
Ndufb7, Phpt1, Mrps5, Tceal9, Anxa1, Timm10, Hsbp1, Cd48, Tcp1, Polr2c, Snw1, Dynll1, Gipc2, Atp5mc2, Sert1, Uqcrh, Rab11b, Psmd2, Pitpnb, Qki, Copz1, Chpt1, Ndufaf8, Nnt, Hspe1,
Rhoc, Cops9, Btf3, Lsm5, Kdelr1, Vps72, Ostf1, Lum, Psmc1, Rab5if, Cidea, Ehd4, Nedd8, Mrpl11, Sparc, Sub1, Lmcd1, Vdac2, Rpl12, Anapc5, Mmp14, Ndufa10l1, Itm2c, Nme1, Atp5mf,
Ndufs2, Csde1, Slc25a4, Abi1, Sumo3, Eif2s1, Clpp, Fgl2, Plpp7, Clu, Trappc2l, Eef1g, Spink8, Rpsa, Ciapin1, Enc1, Eef2, Ndufb8, Asic3, Trappc6a, Arl6ip5, Polr2g, Babam2, Fads3, Cox5a,
Tceal8, Ybx3, Ppp2r1b, Amhr2, Palm2akap2, Bzw1, Rps3a, Tbca, Cavin2, Psmb3, Col4a5, Hopx, Immt, Cavin1, Nme2, LOC100910973, Rpl39, Phlda1, Dmac1, Ppp2ca, Sgcb, Csrp3, Card19, Pnp, Ift43,
Akr1a1, Hacd1, Psme1, Kiaa1191, Mcee, Rras2, Ibsp, Cfl1, Pdlim1, Atp5mc3, Cyb5b, Cox7a2l, Timm21, Sh3bgr, Fam111a, Plpp3, Plaa, Stmn1, Itpa, Tsc22d1, Tmem50a, Araf, Tmem11, Rnf114, Jkamp,
Nek7, Fam162a, Tagln2, Crat, Sln, RT1-Da, Tgm2, Rab11a, Ptgis, Psma5, Kdelr2, Txndc12, Mrpl41, Pgam1, S100a4, Ccnd2, Col6a1, Rnpep, Dph3, Trappc1, Ugp2, Jtb, Fam98a, Tmed4, Eif3h,
Mcrip2, LOC690109, Pcolce, S100a16, Vkorc1, Anxa5, Calm3, Rbis, Cox7b, Marcksl1, Sae1, Sec11a, Atp5pb, Cisd1, Vim, Atp5f1d, Akt1, Rheb, Rpl29, Cope, Cdc42, Psma1, Arid2, Vamp4, Cox8b,
Pkp2, Mrps16, Prdx2, Mfge8, Fbxw5, Btg2, Tln2, Atp5mc1, Timm13, Rpl32, Ckm, Eif4a1, Nrep, Lamtor3, Memo1, Ndufb11, Snrpel1, Nid2, Fbxo6, Abhd8, Rps10, Ldaf1, Ldha, Cryab, Ak3,
Ppp1r14c, Casq2, Cstb, Obscn, Ppif, Selenoh, Nudt4, Snapin, Wsb2, Churc1
